Organism: Homo sapiens
Source: KnockTF
Method: differential expression after knockdown or knockout of a transcription factor or cofactor; direction is not given

Most changed genes, in the source's order (500):
TMEM105, TPO, IGFBP5, DPEP1, KIR3DL3, ESRP1, GRAMD2A, PIGY, DENND2D, GDPD4, SUSD4, SIRPB2, LRRN3, SULT1C2, CABLES1, MMP2, FRMD4B, MCF2L, SMO, ATP6V1C2, C8orf74, IYD, C7, MYH11, CPM,
ALDH7A1, RNF125, MEGF11, FRY, SEMA3C, CDK15, SPACA3, EBF1, ANKK1, GRM7, ADAP2, CIMIP2C, LINC02145, CNTNAP4, ZBTB32, SHD, GLI3, MMEL1, EFNA5, MOG, H3C6, ANKS1B, UGT2B11, ENTREP2, DNAH11,
DPYSL3, SLC6A20, ABCA1, MX1, TRIM60, LOC100240735, CCL3L3, LGSN, RRAGD, EPDR1, PATJ, SPATA31J1, SCUBE2, PRDM16, TFAP2B, ST3GAL6, TBC1D16, KCNG1, ATP13A4, MNDA, SLAMF9, CETP, LAMB4, ADAMTS17, NLRC5,
MYO10, SHROOM2, SAMD3, TMEM184A, ARMCX4, NFAM1, SLC47A1, LIPC, EGR3, ATP1A2, RND3, EPHB2, SAA4, ITGA3, LCN15, KLK15, DNAJB13, SCAMP5, ADAM28, MGLL, EFNB3, ROBO4, CTLA4, ITGA2, LRFN5,
TMEM121B, PRSS23, KIR3DL1, ABCC6, PHLDB2, CADM1, PDZD4, ZP1, ST14, PON3, PRSS12, LPO, NPNT, CSDC2, FZD3, IL1RN, H1-6, FXYD4, DYDC2, TRPM1, DOCK5, TMPRSS15, TTN, OLFML2B, PHYHIPL,
ZC3H11D, ELF3, TTR, IQCF3, GTF2A1L, PAPPA, SNORA40, SLC22A1, ANO2, PTPRZ1, CRISPLD1, GATA6, SLC30A2, BACE1, TMEM221, CRIP1, PRKCG, SH2B2, NLRP7, CAV1, ARHGAP10, KCNMA1, CCDC141, CCDC110, NR2F1,
RGMA, SEPTIN10, INMT, DNAAF8, ACTC1, MT1H, ARC, KLK7, HPR, POPDC2, IL1B, MRO, LPAR6, FGD5, EVPL, MYL7, OR13A1, SEMA3G, KLHL4, EGR2, SACK1C, SPDYE1, SLC22A14, LPP, TIAM1,
WDR64, KCNJ4, ZC3H12D, FOXE3, MOGAT3, FRMD1, ABCA9, PLAAT5, ODAPH, HESX1, GPR34, ZFR2, CNTFR, ENTPD8, KIR2DS4, INMT-MINDY4, FABP6, RIPK3, KRT15, FGFR2, CTTNBP2, COL16A1, OTOF, KIAA1217, GJA3,
HOXC11, HOXD13, ZSCAN10, DSC3, BRDT, SLC24A4, VWA5B2, BANK1, CPA2, CLDN1, AMN, ZNF610, GSDMA, NLRP6, LINC02908, CHST13, SAMD11, GPR20, LOC100129138, OMP, LOC100294362, LAMA2, PALM2AKAP2, IL33R, CYP4F3,
NMB, KLK4, TLX2, OIT3, LRRTM1, KRT2, ADORA2A, EBI3, S1PR3, CATSPER4, CIMIP2B, REEP1, H19, FARP1, TWIST1, GNAL, FNDC7, SIGLEC7, GPX5, CALD1, MYBPC2, NECTIN1, CNGA4, RGL3, RASGRF1,
TFPI2, HAVCR1, WWC1, BTN1A1, TTLL9, TMEM163, BMP6, C10orf90, MLLT3, C8G, LOC153910, PCDHGA12, MSH4, RAB15, PLEKHB1, PLEKHA6, HHIPL2, MDGA1, LTF, SOX30, RPH3A, MDFIC, XKR6, FADS6, DOK7,
EXD1, SERPINB2, GSTA2, XAGE5, APOC3, CYP2C8, CASP4, MPO, HECW2, CNTN5, WWTR1, RPPH1, GAL3ST2, PSD3, XKR9, CGB3, RHBG, FBXO32, CAPN11, DRD2, JAML, AKAP13, CARINH, DUOXA1, PTGES,
ZNF385D, KNDC1, PDZK1, AQP6, SFRP4, EYA4, KCNIP3, RHOU, SIPA1L2, GBP1, BSPRY, RASSF8, POM121L9P, SIGLEC9, GUCY2D, RIN2, MSI1, FGD4, RHBDL3, ADCYAP1, KCNN3, ROPN1L, KCNE4, HSPB8, SPOCK1,
SLC5A10, ITLN2, PIGR, CHRFAM7A, PYGO1, C1QTNF4, FAM170B, PHETA2, KCNE1, MRGPRE, GREB1, THEM5, TOX, MFAP3L, TAFA5, ZNF469, ZNF853, SERPINB10, NOX5, HNF1B, LOC730668, HDC, CYP19A1, ZNF415, C16orf86,
POLR2J2, KLK14, SLC16A10, VLDLR, HEG1, SELENOV, CCL25, SLC39A5, CES4A, CARMIL3, SCNN1A, TRIM40, SHC2, MYO1B, DPP4, PCP4L1, GABRR2, MS4A2, KRT13, MGAT4A, AOX1, PPP1R3A, PKIA, COL9A1, PTCRA,
TPH2, EGR1, MEST, COL23A1, ADCY2, PKD2L2, ITGA6, CRB1, HOOK1, MMP13, CALHM2, CBLC, L3MBTL4, OTOA, HK3, CD300C, C9orf153, IDO2, CDK18, SCN5A, IFIT1, OAZ3, CD226, NEU4, MMP24,
PI16, TANC1, IL17F, NR5A1, FAIM2, FJX1, SPDEF, HSPA12A, GFAP, LRP2, RAB36, CACNA1C, PKD1L1, TFDP3, C5orf47, RPSAP9, CTSO, GAS2L2, TIE1, OLAH, IRF6, CEACAM21, SORBS2, FAM3B, L1CAM,
C4BPA, AKNAD1, SLC39A2, PIWIL3, DMKN, RPA4, COL1A2, PBX1, NTN5, SERPINA4, OGFRL1, FHOD3, UGT2A3, NDST4, PDE1C, SNHG28, CEBPA, TCN1, CEBPE, ATXN1, ASB16, MT1G, ULK2, ABHD1, DCST1,
PLXNC1, PROC, CSGALNACT1, YBX2, VCAN, RBM46, PLA2G4D, LRRN4CL, UBL4B, ARMC9, LIN28A, FPR3, TCP11, KRT36, GLS2, NHSL1, KCNMB4, SLC25A48, SERINC4, PDZD7, TRIM15, HLF, ADAM11, NACA4P, ARSD,
DDX43, SORL1, HPGDS, LDB2, MRAP, KLRK1, GPR179, SPINK4, SP6, DAB2IP, PLXDC1, ACTL8, KLHL29, AFF2, AMIGO3, ZFP2, GADD45G, RSPH10B, ENG, HMCN1, RPGRIP1, PLS3, COL4A6, BMAL2, PLCD4

Perturbed factor: SRSF7 (DataSet_02_06)
